Gene list: GSE149901 3 V 1 ANLOTINIB HUMAN
Species: Homo sapiens
Database: Enrichr library RummaGEO DrugPerturbations 2025
Study: GSE149901
Set type: genes differentially expressed after treatment with a drug or compound
Resource: https://rummageo.com/

Up-regulated or higher (1012):
A1CF, ABAT, ABCB1, ABCC2, ABCC4, ABCC6, ABTB3, ACAD10, ACSM3, ACSS1, ACVRL1, ADAM23, ADAMTS10, ADAMTS3, ADAMTSL3, ADCY5, ADD2, ADGRA3, ADGRL2, ADH6, ADHFE1, ADORA2A, ADRA1B, AFAP1L2, AGO1,
AGTR1, AGXT, AK2, AK7, AKAP13, ALAS2, ALDH2, ALDH7A1, ALG10B, AMBP, AMIGO1, AMOT, ANGPTL4, ANK2, ANKLE2, ANKRD2, ANKS4B, ANO5, ANP32A, ANPEP, AP1S2, AP3B1, AP3M1, APBA2, APBB1,
APOBEC3C, APOH, APPL2, ARB2A, ARHGAP18, ARHGAP19, ARHGAP26, ARHGAP31, ARHGAP40, ARHGEF25, ARHGEF28, ARHGEF40, ARL3, ARL4C, ARL5B, ARL6IP1, ARL6IP4, ARMCX3, ARMCX6, ARPIN-AP3S2, ARPP19, ARSI, ARSL, ARVCF, ATF6,
ATG2B, ATP10A, ATP2A3, ATP5F1C, ATP5MJ, ATP5PB, ATP8B2, AZIN2, B3GALT5, B3GNT3, B4GALNT3, BAG2, BAG5, BASP1, BBS4, BCAM, BCAN, BCAT1, BCKDHB, BCL11A, BCL9, BCO1, BEND7, BICC1, BICRAL,
BMF, BMP6, BMP7, BORCS7, BTBD16, BTBD3, BTBD7, BTG1, BTN3A3, C12orf75, C14orf132, C1GALT1C1L, C1orf115, C4orf46, CA12, CA2, CA8, CACNA1H, CACNA2D1, CACYBP, CADM1, CALB2, CALCOCO1, CALM1, CALY,
CAPN6, CARD10, CASTOR2, CBX5, CC2D2A, CCDC102A, CCDC170, CCDC50, CCDC6, CCN2, CCNJL, CD109, CD24, CD302, CD37, CD40, CDC42SE1, CDC42SE2, CDCA7, CDH17, CDH6, CDRT4, CELF2, CELF5, CEMIP2,
CEP15, CERS4, CFAP126, CGNL1, CHD1L, CHDH, CHFR, CHGB, CHST4, CHST9, CIB2, CITED4, CLDN10, CLDN7, CLMN, CLSTN2, CMBL, CMTM3, CNDP2, CNKSR3, CNN1, CNRIP1, CNTNAP1, COCH, COG2,
COL13A1, COL21A1, COL27A1, COL4A4, COL6A2, COL7A1, CORO1A, CORO1C, CORO2B, COX15, CPM, CPNE4, CPQ, CPVL, CRACR2A, CRADD, CRB3, CREB5, CRIP2, CRMP1, CRYZ, CSDE1, CSMD2, CSRNP3, CSRP2,
CTTNBP2NL, CX3CL1, CXCL6, CXXC1, CXXC5, CYBA, CYBRD1, CYFIP2, CYP24A1, CYP2W1, CYRIB, DACT2, DARS2, DBN1, DBNDD2, DCAF12L2, DCAF16, DCDC2, DCLK1, DCLK2, DCTN5, DCX, DDC, DDX17, DDX43,
DDX51, DENR, DESI2, DHTKD1, DHX32, DHX9, DIABLO, DIPK1B, DISC1, DKK3, DNAAF19, DNAH5, DNAJC15, DNALI1, DNM1, DNMBP, DOC2A, DOCK1, DOCK2, DOCK3, DPF3, DPP10, DPP4, DPYSL3, DRC10,
DRC2, DSC3, DSCAM, DSTYK, DTNA, DYSF, E2F5, EAPP, ECHDC2, EDIL3, EDN1, EDRF1, EEF1A1, EEF1A2, EEF1B2, EEF1D, EFCAB11, EFHC1, EFL1, EFNB3, EFR3B, EFTUD2, EID1, EIF2AK4, EIF2B1,
EIF3H, EIF3I, EIF4B, EIF4E3, ELAPOR1, ELFN2, ELOF1, ELOVL7, EN1, ENAH, ENKD1, ENPP5, EPB41L2, ERBB3, EREG, ERICH5, ERLN, ERP27, ERRFI1, ESAM, ESD, ESRRG, EVA1B, EVC, EVC2,
F13A1, FABP5, FAM117B, FAM13C, FAM229A, FARP1, FAXC, FBXL7, FBXO21, FCF1, FCGBP, FCGRT, FGF13, FGFR1, FGFR4, FIGN, FKBP3, FLNC, FLRT2, FMN2, FOLR2, FOXA1, FOXD1, FOXJ1, FOXL2,
FOXP1, FOXP4, FRMD4A, FRMD4B, FSTL1, FUZ, FXYD2, FXYD6-FXYD2, FZR1, GAL3ST1, GALNT15, GANC, GATB, GCNT3, GDI2, GFRA1, GGT1, GGT6, GHDC, GHITM, GINS4, GIT2, GJB1, GLDC, GLI3,
GLYCTK, GOLPH3L, GPC6, GPNMB, GPR27, GPR37, GPR63, GPRIN3, GPSM3, GPX8, GRAMD1B, GRB7, GRIP2, GRPR, GSTM1, GSTM4, GTF2H2C, GTF2H3, GTF3A, HABP2, HACD1, HACD3, HAS3, HAUS2, HAVCR1,
HAVCR2, HEATR1, HECW2, HGD, HHEX, HID1, HIF1AN, HIP1R, HKDC1, HMG20A, HMGA2, HMGB1, HMGN4, HNF1A, HNF1B, HNRNPA1, HNRNPU, HOGA1, HOXA10, HOXB3, HOXB5, HOXB6, HPDL, HS6ST2, HSD17B8,
HSP90AB1, HSPA12A, HSPA1L, HSPB8, HYDIN, IARS1, ICA1, ID2, ID4, IFT70B, IFTAP, IGDCC4, IGF1R, IGF2, IGFBP2, IGFBP3, IGSF11, IGSF3, IL1R2, IL31RA, IL6R, INHBB, INPP5B, INSC, IPO5,
IRAK1BP1, IRF2BP2, IRS2, ISYNA1, ITGA10, ITGA7, ITGAX, IVNS1ABP, JADE1, JAM3, KANSL1, KAT6A, KCNA2, KCNF1, KCNG1, KCNH2, KCNH3, KCNIP4, KCNJ16, KCNK6, KCNQ2, KCNV1, KCTD10, KDM5B, KHDRBS1,
KIAA1143, KIAA1217, KIF12, KIF20B, KIF26A, KLHL3, KSR2, LAD1, LAP3, LAPTM4B, LARP4B, LARS1, LBR, LDB2, LDHB, LEF1, LHFPL3, LHX4, LIN7A, LIX1L, LLGL1, LMBR1L, LMBRD1, LMCD1, LNX1,
LOC102724560, LONRF2, LPP, LRATD2, LRCH1, LRP12, LRRC27, LRRC75B, LTA4H, LTBP3, LYNX1, LYPLA1, LZTS2, MAB21L2, MACF1, MACROH2A2, MAGI3, MAML3, MAMLD1, MAP1B, MAP2K6, MAP3K1, MAP3K14, MAP3K21, MAP7D3,
MARCHF5, MARK1, MATN2, MCAM, MCCC2, MCF2L, MCL1, MDK, MDM4, MEAF6, MED28, MEI4, METAP1D, MEX3A, MEX3B, MFNG, MGA, MGMT, MINDY4, MLEC, MLLT11, MLPH, MMD, MMP1, MMP11,
MMS19, MOCS1, MOK, MORF4L1, MOXD1, MRPL42, MRPS27, MRRF, MT1E, MTA3, MTCL1, MTMR11, MTSS1, MYCBP, MYEOV, MYH10, MYH9, MYL9, MYO1E, MYRIP, NALF1, NAP1L1, NAPRT, NASP, NAV1,
NBPF19, NBPF26, NCKAP5, NCMAP, NDRG2, NDUFS1, NEBL, NEK9, NES, NETO2, NFATC2, NIBAN1, NID1, NIPSNAP1, NLGN1, NLN, NOA1, NOLC1, NOVA1, NPM1, NPM3, NR5A2, NRARP, NREP, NRG1,
NRG3, NRP1, NRP2, NRSN2, NRTN, NSMCE1, NT5DC2, NT5DC3, NTRK3, NUBPL, NUCKS1, NUDT13, NUDT5, OARD1, OBSCN, OLFML2A, OLFML3, OOEP, OPLAH, OVGP1, OXTR, PABPC1, PABPC4, PACSIN1, PAICS,
PALD1, PALM3, PARD3, PARK7, PARPBP, PAWR, PAX2, PAX9, PBX2, PCBD1, PCDHA11, PCDHA2, PCDHA3, PCDHAC2, PCDHB13, PCDHB16, PCDHB2, PCDHB8, PCDHGA10, PCDHGA11, PCNX2, PCSK9, PDCD4, PDE11A, PDE3B,
PDE4A, PDE9A, PDGFB, PDGFRA, PDLIM4, PDLIM7, PDPK1, PDPR, PDSS1, PEBP1, PEG3, PEX11B, PFAS, PFKFB3, PHF21A, PHGDH, PHLDA1, PIAS3, PKHD1, PKIA, PLAU, PLCH1, PLD5, PLEK2, PLEKHA1,
PLEKHA7, PLEKHB1, PLPPR1, PLXDC2, PLXNA4, PM20D2, PMEPA1, PNMA2, POLR2M, PPARGC1A, PPID, PPP1CC, PPP1R13B, PPP2R2C, PRDM8, PRICKLE1, PRICKLE2, PRIM1, PRKCA, PRKD1, PRKDC, PRKX, PROCA1, PRODH2, PROS1,
PROX1, PRPF38B, PRR36, PRR5L, PRSS35, PRTFDC1, PRTG, PRXL2A, PTCD2, PTEN, PTPN14, PTPN9, PTPRD, RAB15, RAB36, RAB3B, RAB9B, RAD18, RANGRF, RAP1GAP, RAPGEF5, RASSF2, RBBP4, RBM17, RBM20,
RBM24, RBM43, RBM47, RBMS2, RBPMS2, RCCD1, RCOR3, RDH5, REEP2, RFK, RGS14, RGS17, RGS2, RGS20, RGS4, RHBDL3, RHOBTB1, RHOU, RHPN1, RIMS2, RIMS3, RIN3, RMDN1, RNASEH2B, RNF128,
RNF157, RNF182, RNLS, RPL21, RPL22L1, RPL23, RPL29, RPL3, RPL39L, RPL4, RPL6, RPL7, RPLP0, RPS14, RPS17, RPS23, RPS24, RPS3A, RPS6KA5, RPS6KL1, RPSA2, RSU1, RTF1, SALL1, SALL2,
SAMD5, SARNP, SART3, SASH1, SATB1, SATB2, SCARA3, SCN5A, SCTR, SDSL, SEMA3E, SEMA4G, SEMA6A, SEMA6B, SERPINA6, SERPINF2, SERTAD4, SESN3, SETBP1, SETD5, SF3A3, SFRP4, SFT2D2, SFXN2, SFXN3,
SGIP1, SGK3, SGPP2, SH2B3, SH3BGRL2, SH3D19, SHANK2, SHMT2, SHTN1, SIGIRR, SIN3A, SLAIN1, SLC13A2, SLC16A12, SLC16A4, SLC17A1, SLC17A3, SLC22A3, SLC24A1, SLC25A16, SLC25A3, SLC29A1, SLC2A13, SLC35F5, SLC43A1,
SLC4A11, SLC5A9, SLC7A2, SLITRK4, SLITRK5, SMAD3, SMAD7, SMAP1, SMARCC1, SMARCE1, SMCO4, SMOX, SMYD3, SNORC, SNRPN, SNTB1, SNX5, SOX4, SOX6, SPATA13, SPATC1L, SPEG, SPINK13, SPOCK3, SPPL3,
SPRY2, SPRY4, SPTB, SQOR, SRC, SREK1IP1, SRGAP2C, SRSF12, SSH2, ST6GAL1, STAG3, STAM, STC1, STK32B, STK40, STX2, SUCLG2, SUDS3, SUSD5, SV2A, SVIL, SYNE1, SYNM, SYT12, SYT13,
SYT6, TANC2, TBC1D3K, TBC1D5, TBCE, TBL1X, TCEA1, TCEA3, TCF7L2, TCHP, TCP11L2, TCTN2, TEAD2, TESC, TEX48, TFCP2L1, TGFB2, TGFB3, TGFBR2, TGIF2, THBS1, THRAP3, THSD1, TIMD4, TINAG,
TLE4, TLR6, TM4SF18, TM4SF4, TMCC2, TMED8, TMEM130, TMEM178B, TMEM179, TMEM191B, TMEM216, TMEM265, TMEM9, TMPO, TMPRSS4, TMT1B, TNFSF15, TNNC1, TNNI1, TNNT1, TOMM20, TOX3, TP53BP1, TP53INP1, TPCN1,
TPM1, TPSG1, TPT1, TRABD2B, TRAM1L1, TRAM2, TRHDE, TRIB1, TRIM45, TRIM6-TRIM34, TRIM9, TRNP1, TRPV4, TSHZ3, TSPAN14, TTC39A, TTLL10, TTLL6, TUBA1A, UBE2E2, UBE2G1, UCN2, UGDH, ULBP1, ULK1,
UNC119B, UNC13A, UNC5CL, UQCRH, USH1C, USP3, USP6NL, UTP20, VANGL2, VAT1, VAV3, VCAN, VCL, VGLL4, VIL1, VIM, VIPAS39, VLDLR, VNN2, VPS29, VPS35L, VPS72, VSIG10, VTI1A, VWA1,
VWA5A, WDR17, WDR27, WNT5A, WNT5B, WWTR1, XPR1, XRCC5, YPEL2, YWHAZ, YY1, ZBTB10, ZBTB18, ZDHHC6, ZFHX4, ZFP30, ZFP36L1, ZIC2, ZMIZ1, ZMYND11, ZNF141, ZNF197, ZNF215, ZNF234, ZNF239,
ZNF287, ZNF320, ZNF331, ZNF354B, ZNF354C, ZNF362, ZNF433, ZNF44, ZNF467, ZNF514, ZNF516, ZNF544, ZNF572, ZNF577, ZNF585B, ZNF595, ZNF605, ZNF610, ZNF664, ZNF667, ZNF671, ZNF681, ZNF692, ZNF701, ZNF718,
ZNF724, ZNF736, ZNF737, ZNF738, ZNF813, ZNF844, ZNF879, ZNF891, ZNF93, ZNF98, ZSCAN18, ZSCAN2

Down-regulated or lower (973):
AAMDC, ABCB11, ABCC5, ABCF3, ABCG2, ABHD3, ABI3BP, ACER2, ACO1, ACSF2, ACSL1, ACSL5, ACSS2, ACTL6A, ADAM12, ADAM19, ADAMTS1, ADAMTS12, ADAMTS15, ADAMTSL5, ADCY7, ADGRF1, ADGRF4, ADGRG2, ADIPOR2,
ADORA2B, ADRB2, AFAP1L1, AGR2, AHR, AIG1, AK4, ALAS1, ALDH3A1, ALDH3B1, ALDOC, ALG3, ALOX5, ALPP, ALS2CL, AMPD3, ANKRD27, ANKRD29, ANKRD37, ANTXR1, ANXA10, ANXA8L1, AP3S1, APLP1, APOBEC3G,
APOL1, APOL2, APOL3, APOL6, APTX, AQP3, ARCN1, ARHGAP44, ARHGDIB, ARHGEF16, ARHGEF37, ARHGEF9, ARSG, ASAH1, ASAP3, ASB9, ATG4A, ATP1B3, ATP5IF1, ATP5MG, ATP6AP2, ATP6V1F, ATP7A, AVPI1, B2M,
B3GALNT1, B4GALT1, BACE1, BARX2, BCL2L2, BCL9L, BCO2, BEST1, BICDL1, BLVRA, BMP2, BMPR1B, BNC2, BOLA2-SMG1P6, BPIFA1, BPNT1, BST2, C13orf46, C19orf33, C1GALT1C1, C1orf116, C1QL1, C1QTNF1, C1R, C1S,
C2CD2L, C3, C4BPB, C6orf132, C7orf57, C9orf40, CA9, CABLES1, CABYR, CACNG8, CALB1, CALU, CAMK2N2, CARD16, CASP1, CASP4, CASP7, CBL, CCDC80, CCDC85A, CCM2, CCN3, CCNYL1, CCRL2, CD163L1,
CD22, CD44, CD55, CD59, CD68, CD70, CD79A, CD9, CDC42EP3, CDCP1, CDH11, CDKN2D, CDON, CEACAM1, CEACAM5, CEACAM6, CEBPB, CELSR3, CEMIP, CEP164, CFH, CGREF1, CHKA, CHMP5, CIART,
CLCN4, CLCN5, CLDN4, CLMP, CLPTM1L, COL17A1, COL4A5, COL4A6, COLGALT1, COPZ2, CORO2A, COX17, COXFA4, COXFA4L3, CP, CPA4, CRABP2, CRACDL, CREB3L4, CRLF1, CRLF2, CRPPA, CRYBG1, CSF1, CSGALNACT1,
CSPG4, CSTB, CTSH, CTSL, CTSS, CTTN, CXADR, CXCL1, CXCL16, CXCL3, CYB561, CYB5B, CYP2S1, CYP4F11, CYP4F12, CYP4F3, CYP51A1, CYSRT1, CYSTM1, CYTH3, DAGLB, DBNL, DCPS, DCTD, DCTN3,
DDIT4, DDX47, DEFB1, DENND2D, DEPDC7, DHCR7, DHRS2, DHRS9, DHX34, DISP2, DKK1, DLAT, DLC1, DMAC1, DMKN, DMRT2, DMRTA1, DNAH2, DNAJA1, DNAJB11, DNAJB2, DNASE1L1, DNER, DNPEP, DOK7,
DTX2, DTX4, DUSP2, DVL3, DYNLT3, EDA2R, EEF1AKMT4, EFCAB5, EFEMP1, EFNA1, EGFL7, EGR1, EHD2, EI24, EIF2B5, EIF5A2, ELL2, ELMO3, ELOVL2, EMC10, EMP1, ENC1, EPAS1, EPCAM, EPHB4,
EPHB6, ERAP2, ERFE, ERMP1, ERN1, ESRP2, ESRRA, EVA1A, EVA1C, EXOC3, EXOSC3, EXT2, F2R, F2RL1, F3, FABP4, FABP6, FADS2, FAM131B, FAM167A, FAM187A, FAM219A, FAM43A, FBLN1, FBN1,
FBXO10, FBXO32, FBXO45, FBXO6, FDFT1, FDX1, FERMT1, FGF18, FGFBP1, FKBP9, FLT3LG, FNDC3B, FOS, FOSB, FOXF1, FOXQ1, FRMD3, FSCN1, FTH1, FTL, FTSJ1, FUT8, FXYD3, FXYD5, GABBR2,
GALNT12, GALNT3, GALT, GAPDH, GAREM2, GASK1B, GATA6, GBA2, GCNT1, GDF11, GDF15, GDNF, GDPD5, GFOD1, GFPT2, GGT5, GKN2, GLB1L2, GLS2, GLUL, GNA12, GNE, GNPDA1, GPC1, GPR180,
GPR19, GPR87, GPRC5A, GPRC5B, GPRIN2, GPX4, GREB1L, GRHL1, GSPT2, GSTM3, GSTP1, GSTT1, GYPC, H2AC19, H2AC4, H2AC6, H2AJ, H2BC11, H2BC12, H2BC21, H2BC4, H2BC5, H3-3B, H4C15, HAP1,
HELZ2, HERC6, HES2, HES4, HIC1, HINFP, HLA-A, HLA-B, HLA-C, HLA-E, HLA-F, HM13, HMBS, HMGB2, HMOX1, HOOK2, HOXA13, HPCAL1, HPRT1, HPSE, HR, HRNR, HSPB1, HYOU1, IAH1,
ICAM1, ICAM5, ICOSLG, IER5, IFI30, IFI35, IFIT3, IFITM3, IFNE, IFNGR1, IGFL1, IGSF9B, IKZF3, IL13RA1, IL18R1, IL1B, IL1RN, IL22RA2, INPP1, INSIG1, IQSEC2, IRF1, IRF3, IRF6, ITGA3,
ITGB1BP1, ITM2C, IYD, JAM2, JCAD, KBTBD2, KCNC3, KCNK1, KCNK2, KCNK5, KCP, KDELR3, KDM4C, KDM5C, KIAA0040, KIAA2013, KIF7, KLC3, KLF11, KLF5, KLHL29, KLK10, KLK6, KPNA4, KRT13,
KRT4, L1CAM, LAMB3, LAMP2, LCN2, LDHA, LDLR, LDOC1, LGALS3BP, LGALSL, LHX2, LIF, LIMA1, LIPG, LITAF, LMBR1, LPAR2, LPIN2, LPXN, LRFN4, LRP11, LRP12, LRP8, LRRC8D, LSG1,
LSP1, LSR, LTBP4, LY6E, M6PR, MAD2L2, MAFB, MAFF, MAFK, MAGED1, MAGED4, MAGT1, MALL, MALSU1, MAMDC2, MAOA, MAP2K3, MAP3K10, MAP3K5, MAP6D1, MAPK12, MBOAT7, MCCC1, MED14, MEGF6,
MEIS3, MELTF, MEST, METRNL, MFAP5, MFHAS1, MFSD6, MGAT5B, MGST1, MICA, MICB, MID1IP1, MID2, MIMS1, MKNK2, MMAB, MMP28, MMRN2, MOGAT1, MOGAT2, MOSPD1, MPG, MPRIP, MPZ, MPZL2,
MRPL36, MSMO1, MSN, MST1R, MTAP, MTHFD2, MTMR9, MTUS1, MUC1, MUC5AC, MVD, MVK, MX1, MYDGF, MYH14, MYL12A, MYO10, MYO1D, MYORG, MYZAP, NAGK, NALF2, NANOS3, NANS, NBDY,
NCAM1, NCAPG, NCEH1, NCF2, NCOA3, NCOA7, NDUFB2, NEIL2, NFE2, NFE2L3, NFKB1, NFRKB, NFX1, NHERF2, NHS, NIPAL1, NKD2, NKX2-5, NMU, NOCT, NOL6, NOMO1, NOMO2, NPC1, NPC2,
NPTX2, NPY4R2, NR1D1, NR1H3, NR4A3, NSDHL, NSUN2, NSUN7, NTS, NUCB1, NUDT8, NUMBL, NXN, OAF, OAS1, OGDH, OPHN1, OSBPL5, OSGIN1, OSMR, OST4, OSTC, OTOP2, P2RX6, P2RY2,
P4HA2, P4HB, PADI1, PADI3, PAGE1, PAIP1, PAPPA, PAQR7, PBDC1, PCDH1, PCDH7, PCOLCE2, PDCD2L, PDE1A, PDE4DIP, PDE7B, PDGFA, PDGFRL, PDIA4, PDK3, PDLIM5, PDZD2, PDZD4, PECAM1, PER3,
PFKFB2, PGCKA1, PGK1, PGRMC1, PHF21B, PHKA1, PHLDA2, PHTF2, PI3, PIEZO2, PIGL, PIGO, PIGX, PIM3, PINK1, PIR, PIWIL4, PJA1, PKN1, PKNOX2, PKP2, PKP3, PLA2G4A, PLA2G7, PLAA,
PLAAT2, PLAAT4, PLAT, PLAUR, PLD6, PLEKHF1, PLIN2, PLLP, PLOD1, PLOD3, PLPP6, PLXNA1, PNKP, PODXL, POFUT2, POGLUT3, POLG2, POLR2H, POM121C, POMZP3, PORCN, PPARD, PPFIA1, PPFIBP2, PPM1L,
PPP1R15A, PPP2R1B, PPP3CA, PRAG1, PRCP, PRDX5, PRPS2, PRR15, PRR33, PRRG1, PRSS2, PRSS3, PRSS58, PSG5, PSMA2, PSMB8, PSMB9, PSMD8, PSME2, PSTPIP2, PTAFR, PTGES, PTPRB, PTPRH, PTPRR,
PTS, PURB, PVR, PXDC1, QPCTL, QSOX1, RAB31, RAB3IL1, RAB9A, RABAC1, RAC2, RAPH1, RARB, RARRES1, RASGRP3, RBBP7, RCAN1, RCN1, RDH10, RELB, REPS2, RETREG1, RETSAT, REXO2, RHEB,
RHOD, RIC1, RIN2, RMC1, RMND5A, RNASE1, RNF24, RNF39, RORC, RPS25, RPS6KA2, RRAGA, RRAGD, RRM2, RTL8B, RTN2, RTN4R, S100A14, S100A2, S100A3, S100A4, S100A6, S100P, S1PR2, S1PR3,
SACK1F, SAP30, SC5D, SCD, SCGB1D1, SCML1, SCNN1A, SCRN1, SDC1, SDCBP2, SDHD, SDR16C5, SDR42E1, SEC14L2, SEC14L3, SEC24D, SEC61B, SELENOW, SEMA3B, SEMA3F, SEMG1, SENP2, SEPTIN6, SERPINB2, SERPINE1,
SERTAD1, SERTAD2, SH2D1B, SH2D2A, SH2D5, SH3D19, SH3RF3, SHFL, SHROOM3, SIK2, SIK3, SIM2, SIRAL1, SIRT2, SKAP2, SLAMF7, SLC12A2, SLC12A4, SLC12A8, SLC16A14, SLC16A2, SLC16A6, SLC1A1, SLC20A1, SLC25A4,
SLC25A43, SLC25A51, SLC2A1, SLC35C1, SLC35G2, SLC37A2, SLC37A3, SLC38A1, SLC39A13, SLC39A7, SLC39A8, SLC3A2, SLC43A2, SLC43A3, SLC44A2, SLC45A3, SLC52A3, SLC6A14, SLCO2A1, SLCO4A1, SLIT3, SLPI, SMU1, SNAI1, SNAI2,
SNCG, SNTA1, SNX19, SNX25, SNX8, SOAT2, SOD2, SORCS2, SORL1, SPATA18, SPHK1, SPIN4, SPINK4, SPINT1, SPINT2, SPIRE1, SPTSSB, SQSTM1, SRI, SRPRA, SRPX, SRRM3, ST14, ST3GAL4, ST8SIA1,
STC2, STEAP1, STING1, STK10, STMN3, STON2, STRIP2, STS, STT3A, STXBP1, SULF2, SUN1, SUSD2, SYK, SYPL1, SYT7, SYTL2, SYTL5, TAPBPL, TAX1BP1, TBC1D2, TBL2, TCEAL6, TCF7L1, TCHH,
TCIRG1, TEAD4, TENT4A, TFF1, TFF2, TFPI2, TFRC, TGFA, TGFB1, TGM2, THAP8, TIGD2, TIMM8B, TIMP1, TIMP2, TIMP4, TINAGL1, TM7SF2, TMBIM1, TMC6, TMED4, TMED9, TMEM139, TMEM158, TMEM164,
TMEM184A, TMEM185A, TMEM214, TMEM230, TMEM270, TMEM39A, TMEM41A, TMEM44, TMEM45A, TMEM47, TMEM92, TNFAIP3, TNFRSF12A, TNFRSF1B, TNFRSF21, TNFRSF9, TNFSF14, TNFSF9, TNK2, TNS4, TOB1, TOMM5, TOMM7, TOX, TP53I11,
TPBG, TPI1, TPPP, TPRA1, TPST1, TRABD2A, TRAK2, TRIB2, TRIM22, TRIM31, TRPV6, TSKU, TSPAN11, TSPAN13, TSPAN8, TSPYL2, TTC22, TTYH2, TUSC1, TWSG1, TXK, TXN2, TXNDC11, TXNIP, UAP1L1,
UBAP1, UBAP2, UBE2D4, UBE2L6, UBE2R2, UCP2, UGT1A1, ULBP2, ULBP3, UNC13D, UPK3B, UPP1, URGCP, USF2, USP11, USP27X, UST, VAMP5, VAV1, VDAC2, VEGFC, VPS37A, VSTM2L, VTN, WDR13,
WDR44, WLS, WNT11, WWC3, XDH, XK, XYLT1, YAP1, YEATS2, YIF1A, YIPF6, YKT6, ZBTB7C, ZDHHC2, ZG16B, ZMIZ2, ZNF202, ZNF367, ZNF584, ZNF783, ZNFX1, ZPR1, ZW10
